# LJP009 A549 24H-CGP-60474-0.12

Organism: Homo sapiens
Source: Enrichr library LINCS L1000 Chem Pert
Set type: genes differentially expressed after treatment with a drug or compound
Resource: https://clue.io/

Up-regulated or higher (114):
- IFIT1 (interferon induced protein with tetratricopeptide repeats 1)
- CPB1 (carboxypeptidase B1)
- IFIT2 (interferon induced protein with tetratricopeptide repeats 2)
- DENND1B (DENN domain containing 1B)
- H2BC5 (H2B clustered histone 5)
- COL1A2 (collagen type I alpha 2 chain)
- GUCY1B1 (guanylate cyclase 1 soluble subunit beta 1)
- CLC (Charcot-Leyden crystal galectin)
- MYCL (MYCL proto-oncogene, bHLH transcription factor)
- MT1M (metallothionein 1M)
- XIST (X inactive specific transcript)
- HLA-DQA1 (major histocompatibility complex, class II, DQ alpha 1)
- CCL5 (C-C motif chemokine ligand 5)
- TKTL1 (transketolase like 1)
- BHLHE40 (basic helix-loop-helix family member e40)
- SCGB1A1 (secretoglobin family 1A member 1)
- LAMP2 (lysosome associated membrane protein 2)
- HEG1 (heart development protein with EGF like domains 1)
- RGCC (regulator of cell cycle)
- IFITM3 (interferon induced transmembrane protein 3)
- LRRC17 (leucine rich repeat containing 17)
- EGFL6 (EGF like domain multiple 6)
- IDO1 (indoleamine 2,3-dioxygenase 1)
- COL3A1 (collagen type III alpha 1 chain)
- GPR37 (G protein-coupled receptor 37)
- IFITM1 (interferon induced transmembrane protein 1)
- SLC6A8 (solute carrier family 6 member 8)
- RSAD2 (radical S-adenosyl methionine domain containing 2)
- HCAR3 (hydroxycarboxylic acid receptor 3)
- SPARCL1 (SPARC like 1)
- CA2 (carbonic anhydrase 2)
- IRF6 (interferon regulatory factor 6)
- SCGB2A1 (secretoglobin family 2A member 1)
- RBP1 (retinol binding protein 1)
- CDC42 (cell division cycle 42)
- MEIS1 (Meis homeobox 1)
- HLA-E (major histocompatibility complex, class I, E)
- H1-2 (H1.2 linker histone, cluster member)
- PTGS1 (prostaglandin-endoperoxide synthase 1)
- STC1 (stanniocalcin 1)
- MEIS2 (Meis homeobox 2)
- AQP1 (aquaporin 1 (Colton blood group))
- PECAM1 (platelet and endothelial cell adhesion molecule 1)
- SMYD3 (SET and MYND domain containing 3)
- PRKAR2B (protein kinase cAMP-dependent type II regulatory subunit beta)
- FOLR1 (folate receptor alpha)
- VTCN1 (V-set domain containing T cell activation inhibitor 1)
- IFI6 (interferon alpha inducible protein 6)
- UQCR11 (ubiquinol-cytochrome c reductase, complex III subunit XI)
- CEP70 (centrosomal protein 70)
- TSPAN13 (tetraspanin 13)
- CDKN1C (cyclin dependent kinase inhibitor 1C)
- PCK1 (phosphoenolpyruvate carboxykinase 1)
- ERBB4 (erb-b2 receptor tyrosine kinase 4)
- PRKCB (protein kinase C beta)
- PRDX2 (peroxiredoxin 2)
- GPNMB (glycoprotein nmb)
- ENPP2 (ectonucleotide pyrophosphatase/phosphodiesterase 2)
- NR4A2 (nuclear receptor subfamily 4 group A member 2)
- CD52 (CD52 molecule)
- HBEGF (heparin binding EGF like growth factor)
- FZD6 (frizzled class receptor 6)
- NR4A3 (nuclear receptor subfamily 4 group A member 3)
- CLEC2B (C-type lectin domain family 2 member B)
- FGFR3 (fibroblast growth factor receptor 3)
- SPINT1 (serine peptidase inhibitor, Kunitz type 1)
- CTTN (cortactin)
- IFITM2 (interferon induced transmembrane protein 2)
- ATF3 (activating transcription factor 3)
- ASPN (asporin)
- SIK1 (salt inducible kinase 1)
- G0S2 (G0/G1 switch 2)
- EXPH5 (exophilin 5)
- COL5A2 (collagen type V alpha 2 chain)
- POSTN (periostin)
- ERAP1 (endoplasmic reticulum aminopeptidase 1)
- NDUFA13 (NADH:ubiquinone oxidoreductase subunit A13)
- CFB (complement factor B)
- ANGPTL2 (angiopoietin like 2)
- FOSB (FosB proto-oncogene, AP-1 transcription factor subunit)
- CCL4 (C-C motif chemokine ligand 4)
- ISYNA1 (inositol-3-phosphate synthase 1)
- ADIRF (adipogenesis regulatory factor)
- CYP4B1 (cytochrome P450 family 4 subfamily B member 1)
- LAMP3 (lysosome associated membrane protein 3)
- GPM6A (glycoprotein M6A)
- APOC2 (apolipoprotein C2)
- CAPG (capping actin protein, gelsolin like)
- IL1B (interleukin 1 beta)
- CD48 (CD48 molecule)
- ACKR3 (atypical chemokine receptor 3)
- TYROBP (transmembrane immune signaling adaptor TYROBP)
- SCPEP1 (serine carboxypeptidase 1)
- DKK3 (dickkopf Wnt signaling pathway inhibitor 3)
- TFRC (transferrin receptor)
- SERPINI1 (serpin family I member 1)
- PCCB (propionyl-CoA carboxylase subunit beta)
- SSR4 (signal sequence receptor subunit 4)
- MIR22HG (MIR22 host gene)
- TFAP2A (transcription factor AP-2 alpha)
- WNT5A (Wnt family member 5A)
- RARRES2 (retinoic acid receptor responder 2)
- PDE4DIP (phosphodiesterase 4D interacting protein)
- CSF2RB (colony stimulating factor 2 receptor subunit beta)
- SULF1 (sulfatase 1)
- ZFPM2 (zinc finger protein, FOG family member 2)
- CXCL10 (C-X-C motif chemokine ligand 10)
- CD93 (CD93 molecule)
- ISG15 (ISG15 ubiquitin like modifier)
- PLAT (plasminogen activator, tissue type)
- IL7R (interleukin 7 receptor)
- SPON1 (spondin 1)
- TIMP3 (TIMP metallopeptidase inhibitor 3)
- THY1 (Thy-1 cell surface antigen)

Down-regulated or lower (63):
CCNB2, DNAJB1, CEACAM5, TARS1, VCAN, HMGCS1, NUP85, CDC25B, TFF1, JPT1, WSB1, FA2H, TXLNA, POP4, CDKN3, PPP2R2A, RAE1, CHORDC1, IGFBP4, CENPA, DKK1, PUM2, NOP56, GPX2, ALDH3A1,
ATP1B1, H2AX, HSPH1, PBK, IDI1, TIMM9, AKR1B10, CSGALNACT1, PCNA, RCHY1, CXCL5, AURKA, CDC20, MARCKS, BLMH, GLOD4, TLE1, DDIT4, AMD1, SLC22A3, H1-0, RNPS1, ZDHHC6, BUB3, USP1,
HSPA8, USP22, CCNB1, MYO10, RARRES1, PUF60, S100P, TOP2A, HOXC6, MYBPC1, MTUS1, CDK7, CEBPB
